# Increased/decreased drug resistance in hTERT-RPE1, MLN4924 (Pevonedistat) 250.0 nM

Organism: Homo sapiens
Source: BioGRID ORCS
Library: Toronto Knockout version 3 (TKOv3) (CRISPRn, knockout, Cas9)
Format: Pool, positive and negative selection
Genes scored: 17380
Analysis: DrugZ
Hit criterion: Score.1 (Z-score) < -3.0 OR Score.1 (Z-score) > 6.0
Study: Olivieri M (2020), PMID 32649862

KO of genes with a negative Z-score confers sensitivity to drug KO of genes with a positive Z-score confers resistance to drug

Hits (232):
CAND1, FKBPL, ANKRD49, UBA3, NF2, UBE2S, PGD, ANAPC15, POLE4, DSCC1, FBXW11, UBE2C, HAPSTR1, CCNB1, DAZAP1, CAB39, ATG9A, PRDX1, UBE2M, POLE3, NAE1, CYRIB, STIP1, TAOK1, ARIH1,
FKBP8, PDCD10, DHX35, TMED10, CSNK1A1, PUM1, TRNAU1AP, CUL3, ARID2, ABCG2, UBE2L3, CNOT2, SLC39A9, HSP90AB1, TMED2, MAP4K4, PBRM1, ACTR1A, CHTF8, UBE2R2, ARL1, EXT1, GET4, DTYMK, EXTL3,
ELOB, RTEL1, RB1CC1, GIGYF2, ADSL, LMNB1, FBXO42, SMARCB1, CARNMT1, BRD7, SNRNP40, CCNC, HUWE1, CUL1, HMGCR, MVD, NDST1, SLC35B2, FMC1-LUC7L2, RALGAPB, ADSS2, AP2S1, WDR83, GLMN, ELL,
EIF4E2, LATS2, SLC39A10, ARNT, BTAF1, CDCA5, SRCAP, HMGCS1, USP7, VPS37A, AP2M1, ADPGK, AMOTL2, TFDP1, TRIP12, AP2B1, CWC27, RAD1, ARHGAP29, TRA2B, NSD1, MCTS1, DYNC1LI2, PPIL2, SLC10A7,
RAD9A, PPP1R8, CTDSPL2, DDX11, SKA2, PABIR1, ASH2L, USP14, PPIL1, EXT2, VCPIP1, TAF13, FCHO2, PPP1CC, BCAP31, RBM10, KIRREL1, GET1, PRPF39, FRYL, MPHOSPH8, EIPR1, DUT, RANBP3, TMEM208,
YIPF5, SACS, CFL1, HUS1, MSL1, CLASP2, RNASEH2A, HASPIN, ATG101, TRAIP, TBC1D20, SP3, AIP, ENY2, RMI2, CDC25A, CAPZB, GPI, CCAR1, EP300, SMG7, B4GALT7, GABPB1, UBE2G1, CLK3,
AXIN1, PDS5B, RAD17, KEAP1, HAUS3, AHSA1, KHDC4, ANAPC13, NEK2, WDR7, GZF1, STARD7, ZFAT, GET3, PMVK, PTPN14, VTA1, GID8, IER2, RAVER1, SPOP, E2F3, RNF214, CORO1C, ARMC5,
CENPO, PHF10, AHR, ESCO2, CDK2, GRB2, CKAP2, SOD2, NAPG, PSME3, DRAP1, FANCM, H2AZ1, FOXP1, SGO1, TXNDC17, MED16, RRM1, DENR, SGO2, MATR3, GATAD1, DNAJC8, CCDC6, BRD1,
ATP13A1, ZNHIT1, DDX5, CENPX, FITM2, SMARCA4, PHF12, LCMT1, CAP1, PPP1CA, PIP5K1A, ANKRD17, DNAJA2, BLM, TGFBR2, PFN1, ARPC4, TLK2, SMAD4, DOLPP1, PPP2CA, RHOA, DYRK1A, SGF29, DOT1L,
CYFIP1, COPS4, RIC8A, ASF1A, RPRD1B, BEND3, ZNF827

Cells: hTERT-RPE1 (Retinal Pigment Epithelium Cell Line)
Setup: Drug Exposure, 18 Days, MLN4924 (Pevonedistat) 250.0 nM
Phenotype: response to chemicals
